Gene list: CPC006 SKM1 6H-chr 2797-80.0
Species: Homo sapiens
Database: Enrichr library LINCS L1000 Chem Pert
Set type: genes differentially expressed after treatment with a drug or compound
Resource: https://clue.io/

Up-regulated or higher (118):
ABCD3, ABR, ACOX3, ACTN4, ADCY2, ADH5, ADRA2A, ADRA2B, AICDA, AKAP13, ANAPC5, ARIH1, ASPH, ASRGL1, ATAD2, ATG9A, ATP1B1, ATP2B1, ATP2B3, ATP6V0A2, ATP9A, BMP7, BTBD2, BTF3P11, C1D,
C2CD5, CALCRL, CALU, CCDC106, CCHCR1, CCL25, CCNC, CD300A, CD40, CD53, CD55, CDC14A, CDH3, CDHR1, CEP76, CHD7, CLCN7, CLCNKB, COA1, CREBBP, CUL9, CYP2R1, CYP2W1, DCHS2, DDIT4,
DKFZP434A062, DNAH9, DNAJC6, DYRK1B, EI24, ELP3, EMX1, EPOR, ERLIN1, FAM149B1, FBXO9, FJX1, FYN, GARRE1, GNAI2, GPC4, GPHN, GREM2, H4C4, HDC, HNRNPA3, IL22RA1, IL6ST, IMPDH1, ITFG2,
ITGA4, JUN, KAT8, KLHL26, KRT10, KRT5, LUM, MAIP1, MAP7D1, MFNG, MNAT1, NALF2, NAXD, NOS3, NOTCH1, NOX4, NPHP4, OGT, PKP3, PLA2G15, PTGDR, PTPRJ, PUM2, RBM15B, RRP8,
SIGLEC8, SLC25A13, SMYD3, SPICE1, SSBP2, TAOK2, TM4SF1, TRIB3, TRIM13, TWF2, UBQLN2, VAPB, VWA7, XPNPEP2, ZWILCH, ZWINT, ZXDB, ZXDC

Down-regulated or lower (95):
- APEH (acylaminoacyl-peptide hydrolase)
- ASMT (acetylserotonin O-methyltransferase)
- PLS3 (plastin 3)
- APMAP (adipocyte plasma membrane associated protein)
- NPM1 (nucleophosmin 1)
- RPL18 (ribosomal protein L18)
- PLOD2 (procollagen-lysine,2-oxoglutarate 5-dioxygenase 2)
- PIK3R3 (phosphoinositide-3-kinase regulatory subunit 3)
- TJP1 (tight junction protein 1)
- ANKRD36BP2 (ankyrin repeat domain 36B pseudogene 2)
- OXCT1 (3-oxoacid CoA-transferase 1)
- RIMS2 (regulating synaptic membrane exocytosis 2)
- CALU (calumenin)
- PSMG1 (proteasome assembly chaperone 1)
- CAPN6 (calpain 6)
- HLA-DRA (major histocompatibility complex, class II, DR alpha)
- HSPH1 (heat shock protein family H (Hsp110) member 1)
- LEPR (leptin receptor)
- CDC42 (cell division cycle 42)
- MELK (maternal embryonic leucine zipper kinase)
- AAK1 (AP2 associated kinase 1)
- SMNDC1 (survival motor neuron domain containing 1)
- ABCA6 (ATP binding cassette subfamily A member 6)
- VIPAS39 (VPS33B interacting protein, apical-basolateral polarity regulator, spe-39 homolog)
- AMPH (amphiphysin)
- PLXNA1 (plexin A1)
- CHRNG (cholinergic receptor nicotinic gamma subunit)
- EEF1D (eukaryotic translation elongation factor 1 delta)
- PNLIPRP2 (pancreatic lipase related protein 2 (gene/pseudogene))
- PODXL (podocalyxin like)
- CDC14B (cell division cycle 14B)
- BEX4 (brain expressed X-linked 4)
- DICER1 (dicer 1, ribonuclease III)
- CLEC1B (C-type lectin domain family 1 member B)
- KAT7 (lysine acetyltransferase 7)
- QTGAL (queuosine-tRNA galactosyltransferase)
- IGHM (immunoglobulin heavy constant mu)
- ANO10 (anoctamin 10)
- APOBR (apolipoprotein B receptor)
- SSTR3 (somatostatin receptor 3)
- CDC42BPA (CDC42 binding protein kinase alpha)
- DPP6 (dipeptidyl peptidase like 6)
- DCAF8 (DDB1 and CUL4 associated factor 8)
- HSPA1A (heat shock protein family A (Hsp70) member 1A)
- NRIP3 (nuclear receptor interacting protein 3)
- TMEM267 (transmembrane protein 267)
- SNTB2 (syntrophin beta 2)
- DNAJB4 (DnaJ heat shock protein family (Hsp40) member B4)
- ATXN7L1 (ataxin 7 like 1)
- NQO2 (N-ribosyldihydronicotinamide:quinone dehydrogenase 2)
- CCL5 (C-C motif chemokine ligand 5)
- IFT122 (intraflagellar transport 122)
- PLSCR2 (phospholipid scramblase 2)
- PRY (PTPN13 like Y-linked)
- PGRMC1 (progesterone receptor membrane component 1)
- EIF2B3 (eukaryotic translation initiation factor 2B subunit gamma)
- CD84 (CD84 molecule)
- CORO1A (coronin 1A)
- ANK2 (ankyrin 2)
- CEP135 (centrosomal protein 135)
- LAMP5 (lysosome associated membrane protein 5)
- ZNF586 (zinc finger protein 586)
- DNAJC1 (DnaJ heat shock protein family (Hsp40) member C1)
- ALDH9A1 (aldehyde dehydrogenase 9 family member A1)
- BAHD1 (bromo adjacent homology domain containing 1)
- CHMP6 (charged multivesicular body protein 6)
- ARHGAP35 (Rho GTPase activating protein 35)
- CACFD1 (calcium channel flower domain containing 1)
- EPAS1 (endothelial PAS domain protein 1)
- PLXNB1 (plexin B1)
- RGS10 (regulator of G protein signaling 10)
- CCNF (cyclin F)
- DGAT1 (diacylglycerol O-acyltransferase 1)
- LPGAT1 (lysophosphatidylglycerol acyltransferase 1)
- KCNJ12 (potassium inwardly rectifying channel subfamily J member 12)
- DCTN5 (dynactin subunit 5)
- SPINK2 (serine peptidase inhibitor Kazal type 2)
- GATA3 (GATA binding protein 3)
- PRPF18 (pre-mRNA processing factor 18)
- EFCAB11 (EF-hand calcium binding domain 11)
- LOC100499177
- SEC61A2 (SEC61 translocon subunit alpha 2)
- KHDRBS3 (KH RNA binding domain containing, signal transduction associated 3)
- TSPAN4 (tetraspanin 4)
- RFX1 (regulatory factor X1)
- SNHG20 (small nucleolar RNA host gene 20)
- DMC1 (DNA meiotic recombinase 1)
- ZBTB3 (zinc finger and BTB domain containing 3)
- SIKE1 (suppressor of IKBKE 1)
- SLC38A7 (solute carrier family 38 member 7)
- SLC29A1 (solute carrier family 29 member 1 (Augustine blood group))
- ALDOA (aldolase, fructose-bisphosphate A)
- PLP1 (proteolipid protein 1)
- PRCP (prolylcarboxypeptidase)
- AHCYL2 (adenosylhomocysteinase like 2)
